Organism: Homo sapiens
Source: Harmonizome dataset Tahoe Therapeutics Tahoe 100M Perturbation Atlas
Set type: drug perturbation
Association: gene-drug perturbation associations by differential expression of gene following drug perturbation
Measurement: gene expression by RNA-seq

Increased expression (100):
COL6A3, MYH9, FN1, MACF1, TGFBI, VCL, SOD2, CD44, ZC3HAV1, KYNU, IGFBP3, NRXN3, ASPH, VEGFC, LRRFIP1, KCNMA1, VEGFA, FNDC3B, SERPINE2, ZSWIM6, PRELID2, CDK6, MBD5, VMP1, INTS6,
IMMP2L, ATXN1, MAP4K4, RBFOX2, UBC, DCBLD2, PDLIM5, SAMD4A, GBE1, ITGAV, HIP1, HIVEP2, HNRNPC, CDH11, ARHGAP24, SEMA5A, SPTBN1, DST, VPS13B, HMGA2, AHNAK, THBS1, SEC24A, ANKRD11, GOLGB1,
PSD3, HNRNPA2B1, EEF1A1, ROBO1, CLIP2, DSCAM, FBXL7, BNIP3, CTNND1, ATRX, MCL1, BBS9, AKAP9, ZNF644, PTK2, GSE1, COL4A1, BCLAF1, PLOD2, TPM3, PACSIN2, RALA, TLN1, HSP90AB1, FAF1,
DNAH11, TTC3, SETBP1, SBF2, SND1, TIMP3, NPM1, FAM13A, NEDD4L, LIMS1, SLC5A3, PTPRM, SCFD1, ZCCHC7, EXT1, MYO9A, ZMIZ1, AEBP2, HSPA8, HIBADH, SIPA1L1, AKT3, PITPNB, ARB2A, TAOK1

Decreased expression (100):
HSPA5, MT2A, FTL, HSP90B1, HLA-B, NAMPT, F3, SPARC, CYP1B1, CXCL8, MT1X, ERO1A, ZMYND8, ACTG1, RPLP1, PDIA3, ARL6IP1, CAVIN1, USP34, CCNI, RPS14, AK1, CALR, TMEM158, GNAS,
PTN, TPX2, RLF, COL1A1, H3-3B, FOXP1, HNRNPK, MIER1, RPL34, MAP3K2, CRLS1, IFI6, LOC112694756, HLA-C, STC1, TUBA1B, IARS1, RPL28, NPAS2, UBE2D2, TENT5A, TOP2A, COL1A2, SLC25A36, NDFIP1,
UBE2C, EFHD2, STAT1, ATL1, S100A6, HMGB1, FNBP4, STK17A, PTTG1IP, EIF3D, ANKRD33B, SKAP2, INHBA, MYADM, VDAC1, GNAI2, CENPE, PTPN12, MMP2, RAB1A, COPB2, ADM, NOP58, DDIT4, MANF,
EHD2, RPL27A, HLA-E, SLC38A1, TMSB10, HDLBP, HMGB2, CALM1, MX2, PNISR, TUBA1C, COL6A1, CDCA2, SCD, MDM2, PTPRF, CDH13, SYNCRIP, DNAJC2, ERLEC1, NF1, AP3B1, SEPTIN7, TCF25, PTGR1

Set: Pasireotide (acetate)_SW 1088
Pasireotide (acetate) perturbation in SW 1088 cell line (Tahoe Therapeutics)
